Set: MET CPC015 A375 6H:BRD-K95435023-001-01-0:10
Species: Homo sapiens
Database: KEA3, L1000FWD kinase drug targets library
Content: genes that change under drugs that target the kinase (L1000)

Genes (439):
BTG2, MFAP5, HOPX, ROBO1, LAMB3, P2RX5, KLF10, LMO2, ID1, ACSL1, ARHGAP29, CX3CR1, SLC19A2, JAG1, PCGF1, CDC42, PCP4, MBNL1, DNAJB9, SLC38A1, GAL, SLC39A14, KLF5, CAMSAP2, SEPTIN8,
RPL22, IDH2, CLU, ANKRD12, XIST, TFAP2B, HSPA1A, TMEM97, DAPK1, HMOX1, CXCL5, JUN, GALNT3, FXYD6, PRSS23, TRIB1, KLHL21, TCL1A, SERPINB9, SEMA3F, STX1A, CXCL3, CCNA2, CADM1, KYNU,
AKR1B10, KCNK1, DEFB1, STC1, BMP2, SIK3, MGLL, ACKR3, ARHGEF2, MMP7, QPRT, PDGFD, SOD2, EGFL6, PDGFRA, COL1A2, LIN37, ZFP36, CD99, TPBG, KAZN, HSPH1, DIO1, PROM1, PLAGL1,
ICAM1, ISG20, FLNB, CEBPB, MLEC, CHIC2, ZWINT, PXDN, CPE, YAP1, SORL1, HMGCS1, LGALS4, TCN1, PTX3, NAA15, CAPZB, RRAS2, BTBD3, SLPI, NUSAP1, GPNMB, SS18, SERPINA3, PDGFC,
ARHGEF10, GREB1, KRAS, GALNT14, SKIC8, PTHLH, SET, KLF9, CBR4, PON2, BAD, EGFR, HES1, TRIM36, JCHAIN, IGHD, DLX5, QPCT, CDV3, NSG1, PKN2, NPR1, IGHM, MOCOS, PTPRZ1,
CD46, ARPC5L, NFKBIA, PCSK1, FXYD3, KCNMA1, KIF20A, PANX1, NAT1, SLC2A5, XPO7, IGFBP3, TNFAIP6, SQSTM1, JUNB, TTC3, CCL2, CSF2, SDC2, TYRP1, DNTT, MAGT1, CDC42EP4, ACTC1, NPY1R,
GFUS, TOP2A, PRUNE2, CD55, RBP4, S100A8, HLA-DQA1, SLCO4A1, MYLK, GATM, MAP3K8, QDPR, SMAD3, FABP5, MXI1, GEM, CXCL1, HADHA, TFF3, RPS4Y1, DMTF1, C1QTNF1, IL1B, BIRC3, ZMYND8,
PSPH, KDM5D, TNFAIP3, BST2, HBB, S100A9, ETS2, NPAS2, BMP7, TGIF1, ARMCX6, ZWILCH, OLFM1, GSTM3, ATP9A, MMP10, LIF, SLC2A6, ANXA4, FAP, ALCAM, ABL1, ALDH1A1, TRPS1, PCSK5,
CAV2, DLGAP5, SRSF7, PIK3R1, KRR1, AGT, CCND1, MAPK13, COBLL1, SNHG14, TES, ZNF232, TMEM106B, S100A7, IL6, PPP1R15A, ARL4C, TRIM2, FSTL1, ENTREP1, TLE4, CRYBG1, ANXA10, NAP1L1, UGCG,
PFDN4, BCHE, ARHGDIB, PRDX2, REEP1, PLAAT3, CDH6, RELN, PCK2, NTRK2, AKR1A1, BACH2, TNFAIP8, RNASE4, ARHGEF40, GAS1, DDX3Y, LXN, PLOD2, CDC50B, KLF4, FRZB, SGSH, DUSP22, ADGRG1,
ZNF589, EXOSC4, AKR7A2, RELB, VGLL4, SELE, SFRP4, SPRED2, G6PD, CEBPG, CYTL1, LAPTM5, TNIP1, PRKCA, MYO5C, ACTN1, SHCBP1, CX3CL1, SFRP1, SLC3A1, TRA2A, PLIN2, IGFBP7, PRDX6, CASP8,
PTPRN2, CYTH2, MIR22HG, KRT7, CAST, ATP11B, MFAP2, ELAVL1, PID1, MTF2, HSP90AA1, GJA1, DUOX2, CD36, CCL20, HOXC10, PLPP3, ELF5, BRCA1, HDDC2, MAOA, NEDD4, GPX2, NRIP1, TIMM22,
WIPI1, CHST15, MEX3C, CTSE, SPP1, ABCC5, RAB14, ABCA1, IGFBP2, ME2, TPM1, PLTP, PTS, BAMBI, TIMP3, IL1R1, TMOD1, DNAJA3, CANT1, ABCA5, TMED2, SNAI2, HK2, CCND2, CXCL6,
GABRP, SERP1, ADM, AXL, A2M, TUBA4A, PTGS2, TXNL1, GPATCH8, INSIG1, TRIM38, LAT2, VNN1, RANBP1, PTPRC, SRPX, MAFF, S100P, SCNN1A, IER3, CCNB2, HHEX, PTN, SMC1A, RPL31,
RABGAP1L, MMD, OPTN, SMOX, CTSH, CMAHP, SPINK2, CRIM1, FNBP1, NUCKS1, ST14, MAST4, DICER1, CEMIP, BEX1, PRPF4, HOXC6, EN1, KRT17, ACOT9, PRPS1, PRKCB, MIA, ADH5, MXRA7,
USO1, TYMS, VAMP3, GPM6B, LAMC1, PYGB, RNF128, CNPY3, CD163, CXCL8, EIF3A, FCGR1BP, SPARC, VEGFA, MPC2, EIF1AY, CST6, NEDD4L, NPY, PEG10, ADA, VPS28, SLC39A6, GFPT2, CXCL2,
SF3B1, ADRB2, GLRX5, F2RL1, CXCL14, NIPSNAP1, NAV2, SERPINB5, KRT23, SEPTIN10, DLK1, EMX2, LMO4, KANK2, GTF3A, PRMT1, PENK, PKP4, IFITM2, IFITM3, IL11, GDF15, TNNT1, STK32B, NTS,
FOLR1, ABCC3, MTA1, CFB, PDZK1, DES, PER2, RHOBTB3, FXYD2, WDR45, SYNGR1, PRC1, CSF2RB, CCNG2
